LJP006 HS578T 24H-PI-103-10
Homo sapiens, Enrichr library LINCS L1000 Chem Pert

Set type: genes differentially expressed after treatment with a drug or compound
Resource: https://clue.io/

Up-regulated or higher (130):
PIK3IP1 FGFR2 OSBPL1A HSD17B2 GYPC DYRK3 PERP CHRDL1 FABP3 PPL SOX4 SELENOP ID4 CCNB1IP1 CXADR DCLK1 CBX7 GUCY1A1 ABCA8 SYT1 TMEM97 DUSP6 SST CCDC85B MMP3
PKP1 TRAPPC6A SPRY2 BACE2 LETMD1 ARMCX1 CCN3 DOK5 RCAN2 NPC1 CD9 PLEKHA5 YPEL5 CCNG2 RBP1 JADE2 ANKRD36B SPRY4 LDLR CCL18 IRS2 SYNM ZNF277 HS1BP3 ITPR3
IGBP1 SLCO4C1 CSNK2A2 HMGA2 MFAP3L AHNAK2 CXCL14 BCL11A CIRBP VAT1 VAMP2 NPTX2 NMRK1 OPTN PHYH GPNMB POLR1D BBLN BMP2 ECHDC2 SOD2 F13A1 H2AC25 CCND1 TFPI
TYRP1 TCF7L2 RALGDS FZD5 PRUNE2 ANXA4 MMP1 EIF3D ETV1 ENPEP FOSB STON1 HMGA1 EPHA4 CAMLG COX7A1 INSR PDGFRA H3-3B FXYD2 MAF VNN1 KLHL21 KLHL24 IRF6
ADIRF DKK1 PDE9A COLEC11 N4BP2L1 OSBPL3 GPX4 PROS1 OLA1 HMGCS1 ADAMTS5 INHBB CHI3L1 VCAN WDR13 TSC22D3 STX1A LAMC2 SLC6A8 ITGB4 SEMA6A RRAGD NT5E ANK2 GHR
GALNT11 PTPRO MTMR11 SFXN3 ANGPTL2

Down-regulated or lower (107):
HK2, TCL1A, CCND3, RFC2, PDIA4, SRM, IFI44L, PBK, TYMS, PITX1, DDIT4, PDIA6, MYCBP, HNRNPAB, PRDX1, MLLT11, MCM2, EIF5A, NEFL, LRRC17, SSR1, JCHAIN, G3BP1, SEC24D, CKAP4,
CDC6, MARS1, PCNA, TRIM16, PTTG1, PHGDH, TIPARP, TSPAN13, TMX1, LRRC59, IGHD, USP1, ASPH, SEC22B, PGK1, GSTM3, FKBP14, EIF4EBP1, MARCKSL1, CD24, SLC7A6, RARRES1, UGDH, ICMT, IGKC,
TALDO1, PLOD2, P4HA2, NAT1, COL5A1, TUBG1, WNT5A, BNIP3, ASCC3, AKR1B10, FKBP11, PGD, OPN3, SLC16A3, LYZ, BASP1, DTL, TAGLN, PCLAF, PYCR1, ABCD3, NID2, ARF4, GLIPR1, IARS1,
AK4, GINS2, DPH2, ATP1B1, CTSZ, GINS1, HSPA5, PEG10, GALE, GBP1, F3, TIMM17A, STAT1, XBP1, TXNRD1, HEG1, ALDH1A1, YARS1, GALNT1, PEX11A, MCM3, RRM2, SLPI, CNN3, PLAC8,
GADD45B, FNDC3B, NME1, ALDH3A1, H2AZ1, SRGN, ADM
